Gene list: SCRN2
Species: Homo sapiens
Database: Harmonizome dataset CM4AI KOLF21J CRISPRi Gene Perturbation Atlas
Description: secernin 2.  (NCBI Entrez Gene Database, 90507)
Set type: gene perturbation
Association: gene-gene perturbation associations by differential expression of gene A following perturbation of gene B
Measurement: gene expression by RNA-seq

Increased expression (221):
OAS1, TNFRSF6B, PCDHB7, FOXA2, HES5, OSGIN1, TCHH, GSX2, CLEC19A, GJB1, ENTHD1, OR5B12, SLC26A4, ATP13A4, ELAVL4, GPR4, NTRK1, SIX3, COX4I2, SELPLG, SLC5A1, AKR7L, KCNJ1, LYVE1, LRG1,
CELA1, S100A5, LGR6, NAA11, B3GNT8, TSHZ1, OVCH1, HMX3, ABCA4, KCNE4, ARRDC5, LCN12, ASB14, SLC30A2, PHKG1, CARTPT, PBOV1, ADAD2, UNC45B, NRROS, MROH2B, STAP1, GDA, OR5BS1, ELOVL3,
PAPOLB, TMEM40, ASB5, SRPK3, CFC1, FAM228A, HTR3B, GATA5, BEND2, ST6GALNAC1, DDC, TEX53, THSD8, CPNE8-AS1, PRRT1B, LOC124904411, H3C14, GARIN6, CCDC190, DNAI7, KL, CCDC42, CNTN6, TOMM34, HAPLN2,
ANXA13, CKM, IL31RA, TRIM67, TRIM63, SNX20, MAGEB3, TLR6, TLR8, SLAMF7, LTB, ZNF683, HIVEP1, ALG10B, CCR3, EXOC3L1, OR2L2, C1QTNF9, SLC9A3, TUBA3E, CCDC89, PCDHGB5, MKRN3, ERICH6B, F2RL3,
CPA5, CCDC27, CGB7, VWA3B, VWA7, P2RX2, KLF1, S100Z, CLRN2, KRT3, GLYATL3, CCL27, NIM1K, LCT, SV2C, SERPINB11, THTPA, DEFB107B, C8orf89, KLK15, LY6G6D, LDLRAD1, RIIAD1, MYADML2, LAMB4,
C10orf105, CXorf49C, PLA2G5, TTC22, CSF1R, LYZ, VAV1, KLK12, COL6A5, SST, KLK3, CFAP47, C8A, ITGB7, SLC4A1, SMIM17, C22orf31, PRSS21, NLRP6, AOC1, PRSS57, MMP12, PTPN7, ACSM5, DNAJC22,
CACNA2D4, APOL4, PATE2, ASCL4, CIDEA, DHRS9, G6PC2, PLA2G4D, CEACAM16, PLA2G1B, GIT2, MS4A12, ADRA1B, R3HDML, LRRC63, C20orf204, MEPE, F12, LAMA3, ZBTB44, CDR2L, OR6A2, NUFIP2, CPPED1, RYK,
MORC4, ASCL1, NPAS1, ZBED11, VCX3A, SPOP, BIRC3, ZNF385B, PNPLA5, GOLM1, C6orf120, LHFPL5, PCDHGA9, UPB1, TM2D1, B9D1, LOC105378220, RTL8B, ZBTB33, GABRG3, GTF2H3, HCLS1, RORC, MYOCOS, STS,
ZNF783, AGAP5, GREB1L, RABL6, IRF2BP1, QRICH1, RUSF1, MED8, ESRRA, RAG1, PDXDC1, TYK2, ATP6V1A, CTHRC1, COX5B, DDX11, SENP6, MRS2, TRA2B, MIER3, DNER

Decreased expression (89):
BEND6 C11orf87 ABCG4 NLRP10 SLC28A2 DPPA3 ITIH6 ITIH2 IL17B C17orf100 CSTL1 OR2AG2 SH2D6 CLDN16 SH3TC2 IFIT2 RPS16 SYT15B ACOT1 AJUBA IZUMO3 PCDHB9 KCNH3 ZNF703 CNTF
OAZ3 ZCCHC12 TMEM255A SCRN2 ARMC10 CBX8 ITGB3 MYF6 ACRBP KIF25 SCGB3A2 MND1 HPS4 ZNF33B TGFB2 KLHL22 PCDHGC3 TULP2 USP10 MPPED1 DHX36 ASPG ITSN2 MFSD2A BCS1L
DNA2 PABPC1 SENP1 PIN4 HSF1 LIPA MGARP DNAJB11 IL1RAPL2 UBOX5 SLC25A15 SNX11 MIB2 ATP5MJ LYST TEX11 ZNF174 RPL23 CA1 PRP4K FBXO16 MAP2K2 LMF1 CIT ANGPTL1
PLAAT1 CD300A CRYM GPR158 CEP20 GOLGA5 ZBTB5 ZNF641 KCND2 DFFB MRPL19 SHOC1 PTPMT1 SLC12A9
